TLR7
Homo sapiens, Harmonizome dataset LINCS L1000 CMAP CRISPR Knockout Consensus Signatures

toll-like receptor 7. The protein encoded by this gene is a member of the Toll-like receptor (TLR) family which plays a fundamental role in pathogen recognition and activation of innate immunity. TLRs are highly conserved from Drosophila to humans and share structural and functional similarities. They recognize pathogen-associated molecular patterns (PAMPs) that are expressed on infectious agents, and mediate the production of cytokines necessary for the development of effective immunity. The various TLRs exhibit different patterns of expression. This gene is predominantly expressed in lung, placenta, and spleen, and lies in close proximity to another family member, TLR8, on chromosome X. [provided by RefSeq, Jul 2008] (NCBI Entrez Gene Database, 51284)

Link: https://ncbi.nlm.nih.gov/gene/51284
Set type: gene perturbation
Association: gene-gene associations by differential expression of gene A following perturbation of gene B
Measurement: gene expression by L1000 assay

Increased expression (249):
CHI3L1, CHAC1, CEMIP, TACSTD2, ADO, SORL1, HS2ST1, MAP7, XIC, AUTS2, CEACAM6, MAGEA3, LEF1, PCDH9, P3H2, TARP, ID1, PAX5, RAD23B, KRT15, S100A12, CALB1, ASNS, CD320, SPOCK2,
PRG2, SLC39A8, QPCT, DOCK9, SERPINI1, ID4, POU2AF1, S100P, SPRY2, MGAM, SLC7A1, DHCR24, CXCL3, PGGHG, ADD3, NEBL, PAN2, BGN, ATF4, HK2, CXADR, POU4F1, MFAP3L, BASP1, CXCL1,
SH3YL1, RPN2, BEX3, MNAT1, ALOX5, PTK2B, CD40, CEACAM8, FABP7, CDC7, SEC14L1, FCN3, CD55, TESC, LRP4, CRISP3, VIPR1, ABCC1, MYB, DDAH1, CHST2, SIRT3, HTRA1, CAMP, TARBP1,
HSPA5, CXCL5, CACNA2D2, MICAL2, SLCO4A1, PDIA3, HMGCS1, IRS2, NDNF, DEFA4, EIF3J, CLDN1, MSLN, DSG3, ICA1, MAGEA12, MAGEA4, SLC1A1, SLC3A2, KCNJ15, PPM1H, CD79A, CLASRP, GSPT2, TSPAN8,
ANXA3, LGR5, RFC2, MS4A3, BCAT1, POMZP3, LCN2, SORD, EHD3, COMT, PRAME, SIPA1L1, ASCL1, IL5RA, SMARCD2, ARPC5L, IPO13, IL2RG, MMP12, IDI1, PAWR, TUG1, INHBA, SPINT2, RPA2,
NRN1, ERBB3, PELI1, TGFA, NEFH, NUP50, SCEL, RAB5IF, ALDH5A1, RRS1, MARCHF6, TPD52L1, AQP3, NDC80, YARS1, SPEN, HIRA, GATAD2A, PDZD8, TMC6, NOX1, ITPR3, MET, KIF20A, BRD4,
BPI, P2RX5, GARS1, FBP1, LYL1, GPSM3, SLC2A3, NTRK2, HDC, CHD7, RGS13, ODC1, PIEZO1, CD19, MMP9, PF4, ABLIM1, YME1L1, CHP1, TARS1, RELB, SLPI, CCDC47, SFTPD, TECR,
SLC6A4, SLC7A11, PRPF4, DNAJC12, ADIRF, LTF, PTPRZ1, WIF1, IRF2BP1, ENC1, UNC45A, EPHA2, CST1, HNRNPH3, KCNJ16, MARS1, CHIT1, CEACAM5, SWAP70, CARMIL1, RNF43, HNRNPD, ARHGDIB, HOXA1, GLS2,
CD79B, ALCAM, SLC35E2B, FST, STK10, GNB1, DPEP1, UNC13B, ZMYM2, NOTCH1, RHOB, NUP85, ERF, EPX, GRWD1, NCOR1, CA10, RMND5A, FAIM, RSAD1, CLC, BCCIP, ITGA8, CYP4B1, ACAP1,
NMRK1, PGLYRP1, ATP10B, IRX5, MRPS30, COL11A1, MRPS16, DGKD, SLCO1B3, IARS2, IRAG2, SLC1A5, BCAT2, MBOAT2, ATXN10, C1orf116, SLC7A5, HSPA9, GGT1, NDRG3, TGFBR2, STAG3, GFAP, CEBPG

Decreased expression (250):
SELENOP, ASPN, RPS4Y1, TUBB2A, CAMK2N1, PEG3, IGFBP5, ADH1B, COL15A1, EIF5A, AKR1B10, SFRP1, SERPINF1, PDGFRL, FIS1, PTGIS, MFAP5, CXCL12, EEF1A2, ACKR3, DEFB1, PCK1, IRF8, LRRC17, HNMT,
PLAGL1, COL4A5, PRKAR2B, MS4A4A, PLOD2, HLA-DQA1, FGL2, PLA2G2A, P2RY14, PLAT, ADAMTS5, DCN, CASP2, OSR2, SPARCL1, FBLN1, FXYD6, RAMP1, RGS5, HSPB1, MDK, C1S, TMEM45A, PFN2, GAS1,
RNF167, MEIS1, PLN, CDC20, MS4A6A, CTSK, CD36, SPON2, DSE, C14orf132, C3, F13A1, SRPX, ACTG2, MTMR11, CAV1, COL6A2, IFI27, DST, AMIGO2, GPR183, OGN, TGFBR3, RARRES2, ANXA5,
TFPI, RCAN2, ENPP2, ASPH, HSPB8, PDZRN3, NDN, CHRDL1, LITAF, CALHM2, S100A7, ETFB, CPVL, CXCL10, CAPG, ALDH1A1, MGLL, A2M, BAG2, SETBP1, PMP22, SST, CA2, MT1E, NID1,
PDLIM3, CST3, COL4A6, OLFML3, TPPP3, NUTF2, MDFIC, AXL, THBS1, FOXF1, ADA, CILP, FHL1, CRABP1, ABCA8, IFI44L, CD99, ABCG2, CLU, TMEM176B, LDOC1, ECI2, PTGER3, AHNAK2, HOXB2,
ECM2, SMAD3, SNAI2, GUSBP3, MIR22HG, MSX1, CLEC2B, TOX3, LDB2, MYLK, COLEC12, MFAP4, CLIC2, TPM2, PBX1, MITF, CP, ADM, ADH1C, LXN, RUFY2, ATP2B4, CFH, LOXL1, TMSB15A,
DTX4, PALMD, XPO7, F3, LGALS1, THBS2, CCL8, TNS3, SCD5, ANXA4, SERPINB9, LY86, SSPN, PDGFD, EGLN3, MAF, PDE1A, TXNIP, PCLAF, TSC22D2, AP1S2, GPX1, GLT8D2, COX7A1, FGB,
S100A4, CDO1, C1R, CD93, BAD, FGFR1, PLTP, RIN2, SERPING1, IFI6, GPX3, AREG, HLA-B, FBN2, GRAMD2B, GTF2H2B, LGALS13, COL21A1, BEX4, GREM1, SLC16A1, PPIC, IGF1, XAF1, CFD,
H1-2, MAN1C1, CXCL14, GSDME, OMD, KLF4, APOB, COL6A1, CLEC3B, HLA-DRB1, TNFRSF10B, MTUS1, AKR1C3, CDKN1C, HNRNPL, REEP1, CTSH, TCF4, AKR1C2, ANPEP, FKBP1B, PLEKHA5, SEPTIN10, RUFY3, GRB14,
CALD1, VPS72, RNASE6, LGALS2, ADAMDEC1, MAB21L2, NCAM1, ANO1, CDH1, IL6R, C1orf54, LOXL2, FGF13, PPP1R1A, GULP1, STC1, SERPINA3, DPYSL2, DEGS1, PLSCR4, RAB38, PCOLCE, SESN1, MKNK1, SERPINA5
